PRKAB1
Homo sapiens, Harmonizome dataset CM4AI KOLF21J CRISPRi Gene Perturbation Atlas

protein kinase, AMP-activated, beta 1 non-catalytic subunit. The protein encoded by this gene is a regulatory subunit of the AMP-activated protein kinase (AMPK). AMPK is a heterotrimer consisting of an alpha catalytic subunit, and non-catalytic beta and gamma subunits. AMPK is an important energy-sensing enzyme that monitors cellular energy status. In response to cellular metabolic stresses, AMPK is activated, and thus phosphorylates and inactivates acetyl-CoA carboxylase (ACC) and beta-hydroxy beta-methylglutaryl-CoA reductase (HMGCR), key enzymes involved in regulating de novo biosynthesis of fatty acid and cholesterol. This subunit may be a positive regulator of AMPK activity. The myristoylation and phosphorylation of this subunit have been shown to affect the enzyme activity and cellular localization of AMPK. This subunit may also serve as an adaptor molecule mediating the association of the AMPK complex. [provided by RefSeq, Jul 2008] (NCBI Entrez Gene Database, 5564)

Set type: gene perturbation
Association: gene-gene perturbation associations by differential expression of gene A following perturbation of gene B
Measurement: gene expression by RNA-seq

Increased expression (227):
TRIM7 PLEK2 H1-6 HPCAL4 SLC28A2 ALPK2 MYCT1 IGFL4 PAX7 SPI1 PSORS1C2 ABCB11 RSPH1 GALNT15 TTR ZNF534 UBE2U ZNF467 CFB SPHK1 IL2RB C1orf141 TMEM225B CSDC2 CFHR3
FAM180A PCDHB1 ZNF662 MAGEB1 SLC5A7 CFAP99 DMP1 SDR9C7 LIPC NYAP2 SLC22A10 FBXL8 HES5 CLEC14A MMP20 HLA-DRB5 TBATA CDCP2 MOGAT2 B3GNT8 BSX CYP4F12 STRA8 ANKRD34A HCRTR2
ADH1A PAX3 TMEM191B OR2B6 IRAK3 PCDHGB3 SPMAP1 RAB6D CCN3 OTOF GBP1 ROPN1B ST6GALNAC1 TRPC7 ADGRG7 RCVRN BICRAL TMEM275 PLAAT2 SPMIP10 PRRT1B TMEM238L LHFPL7 PEAK3 CPHXL
PPDPFL MPIG6B SPATA31G1 FIMP1 PROX2 CYLC1 SAA4 SBSN CDKN2C EXOC3L1 COXFA4L2 CCDC121 GZMM MSX2 CBLN3 GPR85 GDF9 GDF6 ASB9 GRAP MYL10 TSPAN8 OR51M1 LRRN4CL PRG4
ASZ1 LGSN IL31RA GNG8 DQX1 AQP7 DPRX CRYBB3 CYSLTR1 CDHR5 LAIR1 SLC6A13 PAGE4 TCEA3 MRLN HBE1 WFDC8 KCNC2 ESAM DYTN ZNF366 GAL3ST2 GLYATL3 PLSCR5 EREG
CBX8 GABRR2 PGR AKR7A3 LYPD5 SEL1L2 CYP2D6 HMGB4 FKBP1C C1orf185 SRD5A2 OR4D1 TMEM31 NR5A1 FAM209A PCDHGA4 SHISA8 ELOVL3 EGR2 KLK3 CHRNA1 SLC4A1 TPPP3 ALPL MYL1
TMEM88 SERPINC1 KCNK16 PADI4 GREM1 HEPN1 TMPRSS13 PSMA8 AOC1 NLRP3 WFDC11 TPPP NMUR2 HIC1 TDO2 TMEM132C ARSH RNASE6 ANXA2R ZBED6 MAGEA9B TMEM86B ADGRF5 LRRC74A ALOX5AP
WDFY4 RORC CYBB PLSCR2 CLVS1 LYPLAL1 CHST6 ZCCHC4 LMO2 TMF1 PEG10 CYP26A1 RRS1 AXDND1 COL25A1 PPP1R13L PRR5 CLPTM1L CDKL3 PLXDC2 GPSM1 ATXN7 ELOVL2 CNOT6L SMU1
RBFOX3 KIF20A LONRF1 NDUFAB1 MCM4 TTI1 UNC5C SERTAD4 GPC4 LHX4 PCDHB15 NRIP1 PDLIM1 B3GALNT1 MYBL2 COXFA4 ZFYVE26 DCAF6 LETM2 MFSD12 ZNF581 SLC8A1 SNED1 DOCK1 LIMS1
PPP3R1 CUL3

Decreased expression (115):
CCDC152, TMEM150B, SYCP1, STK31, CIITA, PTGDS, ACOT1, SPX, STAB1, LOC124903233, FOXP2, OR2AT4, EBF2, RLBP1, DDX4, SPDYE5, NFAM1, SKOR2, SH2D6, CYP2E1, SLC22A9, OR2AG1, HRH1, C11orf86, NRROS,
UNC5A, MXRA5, POGK, DAW1, RHBDL1, CHST1, GUCY1B1, HFE, RASD2, ENTPD3, LEKR1, LMX1B, NCAPD2, CARD8, NLRC3, OPRK1, H3C14, ZNF579, USP35, EAF2, ANG, ARMH3, HHAT, REEP5, ITPA,
FGFR3, SCUBE3, RSPH6A, DUSP18, HERC5, C1orf53, DCDC2B, RUNX1T1, BIRC2, TEX261, TMEM263, C16orf86, LRRFIP1, ALG1L2, NLRP10, ELL2, DENND10, METAP1D, PRKAB1, ZNF337, SHC3, CAP2, RAP1GAP2, SLC12A4, MRPS6,
NT5C, STYK1, JPH2, PHTF1, NIPSNAP3A, CLDN15, ENO3, KIF3C, RTL8C, ABI3BP, CDC42SE1, PNCK, ZNF572, SIAH2, PPP2R5E, TMPRSS5, TP53INP2, TOGARAM2, GJB7, DEPDC4, ZNF791, SREBF1, NPHP1, SFT2D1, FADS1,
SLC25A40, ARHGEF28, ALG11, MTPAP, IDS, SLC47A1, KLK13, PINLYP, FARSA, PLS1, KEL, CSNK2A1, MCUB, H2AZ2, DLG4
